Set: CPC007 A375 24H-vorinostat-10.0
Species: Homo sapiens
Database: Enrichr library LINCS L1000 Chem Pert
Set type: genes differentially expressed after treatment with a drug or compound
Resource: https://clue.io/

Up-regulated or higher (160):
SRCAP, AOX1, UBE2C, DCTD, ZNF862, ENPP1, TMEM230, CCND2, CLIP1, DCAF11, AKAP9, HSPA1L, EPS8L1, IDUA, LAP3, GTF2E2, GRM1, EP400, PATJ, LDB1, CDC20, DLGAP2, LAMB4, ZNF821, ETV2,
DCAF6, ARMC1, ATP2B3, ADAR, ARHGAP28, SNX6, PRDX3, TGOLN2, WSB1, ITGB4, LSM14A, ACOX1, BAX, ARID1A, DSG2, FRMPD1, HADHA, LIMCH1, ZNF783, HSP90B1, XK, ARSD, KDM6A, GHR, CDK13,
NPAS2, HEMK1, GOLGB1, TCP11L1, TGFB2, ZNF586, SLC29A1, ZNHIT3, ENDOU, ZNF91, COPS7B, MRPL24, CDC14B, TCP10L3, CCKBR, ANKRA2, ZNHIT2, P2RX5, PIN1P1, IFNGR1, CDS2, C2CD3, ITGA8, C1QA, C6orf62,
BAP1, NAV2, PNP, CCND1, NOTCH1, PDS5A, FBXL12, ZNF492, MARS1, CCR9, HUS1, EI24, AVEN, PTK2B, APEH, C1QB, NRSN2, TMT1A, DPT, NOX1, RRAGA, AFF1, DICER1, COPS8, KCTD14,
ATP5PF, COPZ2, ARHGAP12, STUM, OAT, HUNK, HSPH1, CA12, FEZ2, ABI2, ADAM17, NR0B2, NAXD, ALMS1, ATP2B1, RELB, BATF, CNKSR1, APMAP, CBFA2T2, BTF3P11, COL1A1, CHCHD7, IPO13, LASP1,
HIGD1B, EDA, PAGR1, HLA-DRA, ANKRD26, WWC2, OGFRL1, FOXC2, ATOSB, CYP2E1, OPRM1, IGHA1, APOE, MRM1, AKAP8L, ZNF355P, DYRK2, BCL7C, NR0B1, CHD8, EMG1, CREBL2, ZNF83, KIAA0509, IGHM,
ATXN2L, DLGAP4, ALDH7A1, FAM174C, PLP1, TRIM2, GK, NPAS1, TAF1A, CAPN10

Down-regulated or lower (176):
AKAP6, FPGT, DDX3X, VPS72, CYFIP2, FGFR2, ANKRD1, EED, COL4A6, ASNS, GINS1, BBIP1, FN1, NRXN2, PCM1, JPT2, C2CD2, GAA, GNAS, CHAT, DAXX, STAT5B, RPL23AP7, ERLIN1, RAB11FIP2,
CRIPT, CPSF7, IL6, CDC42EP4, HCN2, CYP1A1, RADX, TOP2A, MYL9, GATA3, CPS1, ANK1, DDX18, CDH18, BUB1B, ATP6V1D, ACTB, AP2S1, ARID1A, GP2, ID2, ELF4, FUBP1, NENF, BNC1,
ACTR5, KNG1, AMPD2, DCK, LSR, SH3BP5, RPN1, SRC, RUVBL1, DUSP3, ACTR2, HLA-DMA, GRK3, PEBP1, EAF2, GDI2, AMPD1, C2, ASB1, ARSB, NPAS2, CACYBP, FASTKD2, TMCO1, GFI1B,
ASIC2, DBN1, SUGCT, LAGE3, HSPB1, PUF60, COL10A1, CNTLN, ARHGAP25, IFNA14, AP1M2, GAPDH, CDKL5, ASPHD1, ESRRG, ZNF395, ADCY2, CYP2A7P1, PSME2, GABRR2, CROCC, H2AC8, PIP4K2B, CES3, TXNL4B,
BICD2, BOP1, CAMK2G, MSH6, CLXN, BLCAP, SOX11, ARHGAP44, RFX5, TIMM17B, FGF18, SHB, MAPKAPK2, HFE, OXCT1, RAB21, PTPN1, FAM50A, HRC, APPBP2, DUSP4, HROB, JMJD6, ACTN4, TFDP1,
PLK1, H3C8, ADRB3, GK, CCDC92, CD47, DCAF8, ALX3, CD207, ZC2HC1C, EPHB1, LINC01565, COL1A1, AMH, FERMT2, IGFBP1, APAF1, CCL5, CDR2, CYB561, CAPN1, CDV3, ALMS1, NDUFS3, TAF6,
CAD, ARL3, DGKA, CLIC3, CCZ1, ADGRB3, ATP5MJ, ADGRE5, BLK, EPRS1, BRD4, GTF2A2, H2AZ2, FRMPD4, ACSBG1, GYG2, CD52, GABRG2, DLD, EBP, DENR, CDHR5, COA1, NPRL3, CNOT6,
DEGS1
